# Megestrol

Organism: Homo sapiens
Source: Enrichr library LINCS L1000 Chem Pert Consensus Sigs
Set type: genes differentially expressed after treatment with a drug or compound
Resource: https://maayanlab.cloud/sigcom-lincs/#/Download

Up-regulated or higher (248):
SRSF6, MSMB, C1QB, PAN2, SAT1, PRPSAP1, PAK2, OMD, REG1A, FAIM, STIP1, CSK, EPCAM, ZBTB16, VAMP8, SPDEF, MUC13, MAP7, NRG1, FAM107A, STEAP3, KRT19, SLC52A2, REC8, ZFP36L2,
NTRK2, PTP4A2, TMEM176B, LGALS4, CHRDL1, SLC26A3, ACOX1, HNMT, CD99, PTX3, CPE, MFAP5, ADIRF, MUC2, FABP4, CLDN3, VEGFC, RARRES2, MAST4, NKX2-2, PUF60, TSKU, CLIC3, OTULINL, CP,
SYBU, CCN2, SELENOP, FKBP5, S100A2, SPINK4, RERE, NFKBIA, TMT1A, HTRA1, XBP1, SCAND1, NAAA, PIM1, TNFSF13, KLF5, CYP26B1, CCNB1, KRT14, TOX3, PTPRN2, KRT15, CD163, SLC38A10, HSD17B4,
PSCA, PLA2G2A, MCCC1, S100A8, LARP1, TRIM29, SFRP4, FBLN1, KDM5D, COCH, USP11, FBLN2, CFH, ITGB4, PER1, LMO3, NFATC1, SULT1A2, KLK3, PIP, SI, AKR1B10, CYP1A1, GPX2, SLC38A1,
DKK1, GMDS, INAVA, TM9SF3, PSMD2, MARCKS, PLAAT3, TSC22D3, ASCL1, BASP1, TFPI, BEX1, HNRNPAB, JMJD6, AHNAK2, SPATA20, GOLGA3, TM4SF1, DUOX2, DEPP1, TRIM36, TENT5A, MT1X, ALDH1A1, AQP3,
DDIT4, LRRC15, AKR1C1, IPO13, SRM, CFD, GNAI1, KLF4, KRT20, NACC2, HMGCS2, FOXA1, LOX, CALML3, ANG, ZNF395, POLR2H, RPS4Y1, GSDMD, PLCB3, DDX3Y, YTHDF1, SLC39A14, GAREM1, MUC4,
SEC31A, FCGBP, ADAMDEC1, RUBCN, AEBP1, SLC4A4, ACKR3, CASP10, AGAP1, S100A10, STATH, KRT5, PLEKHB1, CYP1B1, UBA1, CRISPLD2, LAMB3, SPINK1, CEACAM5, ISG20, PIR, ITM2A, COL11A1, EPS8L3, NKX3-1,
ASXL2, CHST15, GSTM3, ZHX2, CEBPD, TSPAN8, EIF1AY, GPR107, SOX11, DPYSL3, APOD, IGFBP6, TLR4, MAFB, CHFR, BAX, SCGB2A2, DLG5, KYNU, VSIG4, OLFM1, ATP1A1, SCUBE2, ENPP1, COMP,
SOX9, SERPING1, CLGN, CPSF1, BAZ2A, FASN, ZC3HAV1, CRK, DSP, FNDC3B, DGAT1, REG3A, RAB4A, MMP10, INSM1, ZFAND5, VPS28, FERMT1, CFB, AKR1C3, OLFML2B, VOPP1, SERPINB5, TFF1, KLHL21,
PSMD11, AREG, ADGRG2, PROCR, UGT2B17, MUC5AC, SERPINA1, FBXO2, CPT1A, PENK, NTS, AKR1C2, GJA1, TTC39A, EPHA3, ASS1, DNAJC12, PLOD2, TUBB2A, CLCA1, PLEC, CNDP2, GLUL

Down-regulated or lower (244):
ABCG1, ABHD17A, ACP5, ADGRF5, ADH5, ADRB2, AHSP, AKT3, ALAS2, ALDH1A2, AP2S1, APMAP, APOBEC3G, AQP9, ARG1, ARHGAP29, ARHGDIB, ARL6IP5, ARMCX1, ASAP1, ATF3, ATP10D, ATP5PF, ATP6V1D, ATP8A1,
BBOX1, BCHE, BCL2A1, BIRC3, BTBD3, C4BPA, CA2, CAMK2N1, CAMP, CANT1, CASP8, CCL2, CCL20, CCL5, CD1C, CD200, CD53, CD55, CD6, CD81, CDC34, CDC42EP3, CEP57, CHI3L1, CHMP5,
CLDN10, CLDND1, CNIH1, CNN3, COL2A1, COLEC11, COMMD8, CPM, CPOX, CSAD, CST6, CXCL12, CXCL8, DCT, DEFA4, DEFB1, DLC1, DLD, DLK1, DNAJA3, DNAJB1, DNAJB6, DST, DYNLT3, ECM1,
EDN3, EIF5A, ENO3, ERGIC2, ESF1, ESR1, FAM3C, FGF13, FKBP1A, FRMD4B, FSD1, FXYD5, FZD6, GALNT12, GDF15, GNG12, GNLY, GPNMB, GPR18, GPR37, GPRASP1, GRAMD1C, GRHPR, GTPBP8, GYPC,
HAL, HBD, HMG20B, HMGN1, HOPX, HPSE, ID2, IFI6, IGFBP3, INSIG1, IRF8, ISCA1, ITGB3, ITK, KCNS3, KLK10, LAMTOR3, LBH, LEF1, LGALS1, LGALS3, LIMS1, LMO2, LMO4, LRRN3,
MAGEA3, MAGEA6, MAGEB2, MAPK1, MCUB, MED21, MEOX2, MFAP3L, MFSD12, MGLL, MINDY1, MIOS, MITF, MMP9, MOXD1, MREG, MRPL33, MTERF3, MYBL1, MYL1, NAB1, NCALD, NEK7, NFAT5, NPIPB3,
NR3C1, NREP, NRGN, NUSAP1, NUTF2, NXT2, OAT, OCA2, OSBPL8, OXR1, PACSIN3, PARP2, PCLAF, PCNA, PDZD2, PEG10, PFKM, PHLDA1, PLCB1, PLK2, PPP1R3C, PRAME, PRDX2, PRKAR2B, PRKD3,
PROM1, PSME2, PTPN3, PUDP, QPCT, RAPGEF5, RASGRP1, RBFOX2, RBM7, RBP1, RCBTB2, RETREG1, RFTN1, RORA, SC5D, SDC2, SECISBP2L, SERPINB9, SFRP1, SGCB, SGK1, SGMS1, SLC25A12, SLC34A2, SLC47A1,
SLC4A1, SLCO1B3, SMC1A, SMURF2, SNX13, SPON1, SPRY1, SPRY4, SRGN, ST13, ST3GAL6, STAC, STK17A, STUB1, STX3, SUB1, SVIL, TACSTD2, TASP1, TCIM, TGFBI, TMEM123, TMEM158, TMEM204, TNC,
TNFRSF11B, TNNC2, TNNI2, TPD52L1, TPM4, TRH, TRIB2, TRMT13, TSPAN5, TSPAN7, TTN, TXNL4B, TYRO3, UGCG, VTCN1, WSB1, ZDHHC6, ZNF184, ZNF586
